Organism: Homo sapiens
Source: Harmonizome dataset LINCS L1000 CMAP Signatures of Differentially Expressed Genes for Small Molecules
Set type: small molecule perturbation
Association: gene-small molecule associations by differential expression of gene following small molecule perturbation
Measurement: gene expression by L1000 assay

Increased expression (95):
1060P11.3 AARS1 ACSL3 ADCY7 APOE ARHGEF2 ATF4 ATP2A3 BAG3 BHLHE40 C3 CACYBP CBLB CBS CD55 CEP57 CHORDC1 CRELD2 CRISPLD2 CSRP1 CSTA CTSH CXCL12 CXCL13 DDIT3
DDIT4 DHRS2 DLK1 DNAJA1 DNAJB1 DNAJB9 EAF2 EFEMP1 FKBP11 FOLR1 GAS6 GUSBP11 HERPUD1 HLA-DQA1 HMGCS1 HPGD HSP90B1 HSPA1A HSPA5 HSPA6 HSPH1 HYOU1 IGFBP4 IGHD IGHM
IGKC IGKV1-5 IGKV3-20 IGKV4-1 IGL IGLJ3 IGLL3P IGLV1-40 IGLV2-23 IGLV3-19 JCHAIN LONP2 LPL MANF MARCKS MX1 NEDD9 NNMT NUPR1 PAPSS2 PDIA6 PEG10 PLEK POU2AF1 RAD9A
RGCC RGS1 SCD SDF2L1 SEL1L SEL1L3 SELENOW SERP1 SERPINH1 SLC38A2 SLC39A14 SLC7A5 TCEAL9 TMPRSS3 TMSB15A TSPYL5 UGDH XBP1 XIST YBX3

Decreased expression (60):
ARPP19, CCND1, CDC25B, COL4A5, CRIP2, CYBRD1, DKK3, DNAJC12, DPYSL3, DUSP6, EPCAM, FEZ1, FHL1, FOSL1, FZD7, GAD1, HES1, HK2, IER3, IFIT1, IFIT3, IGF2BP3, IGLL1, IL13RA2, JUN,
LAMP1, LCN2, LDHB, LMO2, NEFL, OAS1, OLFM4, PCP4, PCSK1N, PDAP1, PDGFA, PFN2, PNMA2, PRSS2, PSD3, PTGDS, PTN, RIGI, SERPINA1, SLC1A1, SNAP25, SOX11, STC1, TF, THAP11,
THBS2, TIPARP, TLR4, TMEM158, TNC, TRAPPC3, TSPAN8, VCAN, WEE1, WLS

Gene set: BRD-A19500257_geldanamycin_MDAMB231_3_h_3.33_um
